# GSE135030 11 V 5 FLUDARABINE HUMAN

Organism: Homo sapiens
Source: Enrichr library RummaGEO DrugPerturbations 2025
Set type: genes differentially expressed after treatment with a drug or compound
Resource: https://rummageo.com/

Up-regulated or higher (887):
NCK1, SMARCC2, ULK2, CUX1, UBE2Q2, DIPK2A, IL7, FOXO4, PCDH18, TAGLN2, CLN3, AXIN2, ADPRH, PTPRS, AZIN2, TNIK, NEURL3, HMCES, GAD1, SUPT3H, CRYM, PLCL2, SLC7A7, CACNB3, SPIN3,
SIK2, TFDP2, STEAP2, MPST, SKIL, DUSP16, HOXA3, CEP126, FAM241B, PAQR8, CELSR3, CNBP, AFTPH, ESRRB, KLHL5, CDIP1, ECE1, CCDC73, STRADB, ZNF253, TBC1D1, TMEM170B, SORT1, CALCOCO1, MARCHF6,
NACC2, CD276, CPXM1, BCHE, CDCA7L, ADAM23, PMEPA1, PLEKHG3, GPRASP1, TCTN2, UTS2B, C1D, TSKU, LPIN1, CSRNP1, AHR, CHST7, GTF2IRD1, ZKSCAN8, RAPGEF2, TBC1D16, FUCA1, ARHGEF28, PLS3, ITPK1,
BMPR1A, CTSF, ARHGEF9, TMEM176A, SULF1, HHAT, PRKAR1B, ARHGAP10, PELI2, SLC12A8, ABCA3, RABAC1, VPS37D, PRR14, NCALD, PM20D1, ABHD8, KPNA4, CCDC69, MBNL3, JSRP1, MAF1, EVC2, RAB11FIP3, THSD4,
FYCO1, ST6GAL1, FMO3, GNG7, BCL2, MID1IP1, KDM5C, IGSF8, GCLC, NRXN2, ETV3, AKR1C1, PLXND1, LRRC4C, FBXO2, TBC1D4, FSIP2, ZNF496, NTN1, NDST1, COQ8A, CCDC50, DRC8, ZFP90, CNN3,
PILRA, RASA3, CGB2, ITGB5, MAGEH1, SYT17, ITPRIPL2, TSPAN14, GBE1, DBNDD1, TBL1X, SSR3, ZFAT, CASR, PTPN1, EPB41L1, NFATC1, DNAJC18, CERS6, IFT80, TRIM55, GALNT15, HOMER3, ZNF486, PCDHA4,
KLF13, PIGU, OS9, MACO1, CES5A, FCHO2, BEX4, LDLRAD4, SAXO6, ACSS1, LIPE, PEAK1, SHISA4, CKAP4, DOCK6, KLHL2, ZNF358, ST3GAL5, HECTD2, SLC2A5, DENND1B, SAV1, RHOBTB3, RIMKLB, COPZ1,
AEBP1, PTPRJ, SCARB2, RFFL, ITGA1, UXS1, DMKN, TNFAIP2, FERMT2, CUTA, PTGES3, LRP6, YPEL2, EDNRB, LAMC1, MELTF, PIK3AP1, ACAA2, GALNT2, TNFRSF13C, PLAC8, ADAMTS17, LRRC8B, PLA1A, PTAFR,
PIK3CA, NEK7, EPN2, SCAMP5, MERTK, MAP4K4, CERCAM, XPO6, ZFTA, MYG1, PIM2, JARID2, GLIS2, RYR1, DCUN1D1, ZNF880, AKIRIN2, VPS37B, APBB1IP, SLC35A5, NCF4, PRRX1, PPM1H, ELAVL2, ATF4,
LTBP3, FZD9, ARHGEF17, USP4, IRX5, KL, ZNF639, ADGRL1, NEXMIF, KLHL24, MYO3B, ANKRD28, RASGRP4, WWTR1, RASGRP2, LMO7, DAAM1, P2RY8, SPEF2, NBEA, ID2, TCEA2, PRKCA, NHSL3, TRIO,
GPD2, MYL12BP2, LRCH2, HNRNPLL, NSMF, EPC2, LYRM9, CYB561, MICAL3, BHLHE22, GBP4, CNGB3, TSPAN18, ACP3, HS6ST1, LRP12, LAMA5, MIMS2, INPP5F, CCDC152, NR1D2, DPYD, PIGR, FLRT3, GAREM2,
SLC43A1, TEX13D, CDC42EP4, SMIM3, PXDN, GSTM4, TSPAN33, RNF43, PEX5, PCBP2, FRMD6, H1-10, NFKBIZ, TRO, SERTAD2, GLCE, CELSR2, ARHGAP9, MPZ, IRF5, JMJD1C, ZNF736, SPINT2, DACT1, PON2,
BIN1, NAV2, LRRC8C, KLF6, ZEB2, SLC44A5, PLAAT4, RB1CC1, C8orf33, SNN, SMARCB1, SIGLEC10, RTL6, DNAAF9, DAPK1, ATP1B1, CHPF, CCSER2, WNT11, MAP3K8, PRR20E, KDM6A, TIE1, STEAP3, ATP2C1,
MARCHF8, XIRP2, KRT81, ZNF219, RMND5A, ZNF385A, CD200R1, POU2AF3, TBC1D24, MDK, AMIGO1, EIF1AX, IQCE, ENPP4, MAP3K4, MXD4, ERBB2, PADI2, ADCY6, INPP5K, CASTOR2, TTC7B, SLC7A5, STK24, AICDA,
VAV3, TCF7L1, GATA3, PLEKHG6, CCDC85C, GDPD5, KDM5B, LITAF, EGFL6, ATXN3L, PRKCSH, PPM1A, CCND1, STAC3, TSPAN12, KLF7, LONP1, WDTC1, EPHA4, DNAJC14, CFAP91, PDGFRB, TMT1A, SNX15, FBN2,
MMAB, SSBP2, DNASE2, PHYHD1, REL, TNRC6C, DDR1, LTBP4, MARVELD2, MEGF8, FYB2, ATXN10, EMB, SEPHS2, OR2V1, KRT18, MEIS2, MAPK13, C1orf198, HEBP2, PFDN5, RAB5B, RAB42, TCF7L2, ZNF660,
FBXO10, PHACTR1, PFN2, PTPRU, ECHDC3, GPX7, GADD45B, HSD3B7, MARCKS, ANKS6, PLXDC2, PRXL2A, SMG9, NAP1L2, GGT7, FOXO3B, PCGF5, FOXO3, GPRASP2, LRRC49, SNCAIP, CRYZ, WDR13, CRLF2, CD83,
USP13, VAMP5, LGALSL, LARP6, RFTN1, PTPRC, SPIRE1, RALA, SERPINB10, COPG1, BHLHA15, PCDHB13, RGS9BP, FNDC3B, UNC119B, MAP1B, CHKA, HDGFL3, CYS1, SGSH, EMID1, RPL9, RGS3, CDKL5, ERN1,
ZNF217, ACVR2B, SOX12, SLC23A1, TRIM4, KAT6B, FAM228B, CD274, INSR, TLR6, PAN3, CTTN, ATP2B1, JADE3, POTEM, TSPAN3, RNF144A, ATP8B2, SLC25A6, SLCO5A1, MSL3, SLC22A31, KIF3C, ELOVL6, IFNGR2,
NMT2, SLC1A1, ASMTL, MBTD1, SNX29, PDCD4, FGFRL1, LZTFL1, UTS2, HIP1R, TRIM24, ACOT2, CCL19, PCBP4, MEI1, ARHGEF25, ENPP2, IRAG2, ABTB2, GCSAM, ANKH, ARHGAP6, PRDM11, RORA, BATF,
RASSF4, GPR183, STEAP1B, MYADM, TP53INP2, PITPNM1, CDH10, RGPD8, TLE3, CDKN1B, VANGL2, RNF157, RTN1, ZNF717, RPS6KA5, TMEM119, ARSG, TMEM120A, INPP4A, ZFAND2A, TRIQK, APH1B, LRP3, TMEM176B, GNG2,
MBOAT2, HIP1, SLC25A21, ATP11B, BCL9, MRTFA, ZER1, HBP1, PXK, OTOGL, ATP2B4, OXTR, CDIPT, SYN1, CCDC74A, NR3C1, SLC19A2, ABHD2, PLPP5, LHFPL2, DENND2D, CSTF2T, HDAC11, JPH4, PLOD2,
LLGL1, SLC37A1, ACADSB, ZDHHC14, THNSL2, SMAD3, BMP8B, MAPK3, TCTN1, MED12, OCLN, STRA6, CAMSAP3, MLEC, GORAB, CLIC4, HSD17B11, AQP9, ABTB1, CD55, CILK1, TAB3, DCTN2, KCNMB1, TTC14,
ETV6, WDR35, GNAZ, TLE4, FKBP10, PSIP1, DUSP5, ITPR3, NECAP2, CTSE, TUT4, TMEM38A, EPHA3, LMNTD2, MYO1E, VEZF1, EBF1, ACSF2, PKN3, GNL1, ASB2, ABHD6, PRKG1, GPR157, NLGN2,
H2AB1, CYB5R2, HERPUD1, KRABD5, WDR19, COMMD3-BMI1, AMOTL1, DGLUCY, ERAP2, HLA-DRB3, PDE7A, MFGE8, CAMK4, SEMA4B, LRRTM4, ILRUN, DGKH, CHPT1, CREBRF, HEY1, LRP5, PRKCB, CEBPG, ZNF100, HIVEP2,
GBP6, CMTM3, ORMDL3, NCF2, KCNQ5, IGSF3, DYRK1B, DSTN, GDF11, UBXN7, PPP1R26, ZNF33B, YPEL3, SLC33A1, ZBTB47, LYN, USP43, ARHGAP24, RMP64, TOM1L2, KLHL15, CD27, TNFSF13, CREB3L2, MGLL,
PITPNC1, DTX3, KANK2, SALL2, SPTBN2, MUC13, CENPV, GRAMD1B, KCNK1, SPATA20, CD79B, SH3KBP1, MYL6B, CEND1, CD226, DCAF16, CD80, STING1, TNS1, TRIM31, RYK, UTS2R, KLHDC3, QPRT, CXCR5,
OR51B5, HID1, KREMEN2, SPRY1, LMBR1, KCNIP2, RBFOX1, BDH1, PPFIBP2, BAZ2A, RIPOR2, KATNAL1, ZXDB, FOXC1, SDC1, RCSD1, TMEM150A, TWSG1, ANXA2, ZNF322, MTCL2, FOXP2, C10orf62, SLITRK5, PTK7,
TNFSF12, SERPINH1, IL6ST, MOB3B, PLXNA1, KRT7, EPB41, TPRA1, LIN7A, NR6A1, EIF2AK3, PIK3R6, DPYSL2, ZFX, ANO3, RHOH, SIPA1L1, NIBAN1, ZNF768, DRC4, SLC25A36, PSTPIP2, SLC24A1, TMX4, PHC3,
RNF40, BBOX1, EZR, EDIL3, DPY19L4, TP63, ATP6V1G2, OTUD5, FLNB, ZNF532, ALDH1L2, ALDH2, STAT6, DSTYK, DOK4, RFX3, TIPARP, LMO3, HIPK2, PIGX, GSE1, FCER2, SCRT2, RNF41, SINHCAF,
KALRN, ROBO2, MAT2B, PIEZO2, PAGR1, PLCL1, GLUL, TXLNB, WDR11, TMEM54, FKBP5, SLC25A37, MLIP, MCFD2, COCH, NOL4, HLF, HBE1, TGFB1I1, JAM2, EPM2AIP1, VASH2, DAPK2, VDAC2, FCGRT,
NKIRAS1, PPP1R2, CORO2A, PLCXD1, ARSD, KLHL6, SIAH2, MTA3, TMEM140, SLC7A1, PSTPIP1, ZFHX3, CD151, MTURN, RBMS2, NEBL, BMF, EHBP1, ZBED3, SLX1A, LTBR, CTIF, FURIN, PTP4A2, GLG1,
ZNF254, ZFYVE1, ALDH6A1, TFG, ZNF629, EVI5, BTG1, CHST14, JMY, CAMK2N2, RCN1, SELENON, ATXN7L3B, OGFRL1, AMFR, TMOD1, ATP11A, DNASE1L3, GRIN2D, ALDH3A2, WDR48, PDE4A, SEC14L1, SERP1, FCRLA,
GIGYF1, KCNN1, MSI2, KIF5A, ZBED1, HTR1F, EPB41L5, TGFBR3, CAMK1D, CLVS1, RECK, AP4S1, LPGAT1, DBN1, MYRF, PHGDH, LUZP4, PRSS51, BRIP1, PDK2, IL1R1, DNMBP, ENAM, CHST4, FAM13A,
CPEB3, ANGEL2, ACP6, NCK2, NR2F6, ZNF208, CTDSP2, USP46, SECISBP2L, CTNND1, PLEKHB1, LARGE1, TENM1, SHMT2, FBXW4, DCHS2, TIFA, SYNPO, PRPF6, PLCB1, CBX2, FAM9C, NBPF11, MAGEF1, KLHL23,
ANO6, COMMD2, RNF19A, PTPRF, LYPD6B, KCTD6, MTMR10, RAB7A, GAB2, MBD5, CCDC42, TIGIT

Down-regulated or lower (1106):
AASDHPPT, AASS, AATF, ABCB4, ABCC9, ABLIM1, ABR, ACD, ACER2, ACKR4, ACOXL, ACTN1, ACTN4, ACTR2, ACTR3, ACY3, ADA, ADA2, ADAM10, ADGRD1, ADGRE5, ADGRG5, ADGRG6, ADGRL2, ADSL,
AFAP1L2, AFMID, AGK, AGO1, AIFM1, AK1, AK2, AKAP6, AKR1A1, AKR1B1, AKT3, ALDH18A1, ALDH1L1, ALOX5, ALPK2, ANAPC7, ANK3, ANKRD44, ANLN, ANOS1, ANXA1, AP1S3, APBB2, APOBEC3C, APOBEC3F,
APOL6, AREG, ARHGAP11A, ARHGAP19, ARHGAP20, ARHGAP23, ARHGDIA, ARHGDIB, ARHGEF6, ARL6IP5, ARPC1B, ARPC2, ARPC4-TTLL3, ARRB1, ASAH1, ASAH2B, ASAP1, ASCC3, ASF1A, ASPM, ASTN2, ATAD2, ATL1, ATOX1, ATP10D,
ATP5F1E, ATP5PB, ATP5PD, ATP6AP2, ATP6V0A1, ATP6V1B2, ATP7A, ATP7B, ATP8A1, ATP9A, ATXN1, ATXN7L1, AXL, B2M, B4GALT1, BACE2, BARX2, BASP1, BAZ1A, BCAT2, BCL11B, BCL2L11, BEND4, BEND5, BLMH,
BLOC1S2, BMP2, BMP5, BMS1, BPNT1, BRI3BP, BRIP1, BRMS1L, BSG, BTG2, BTG3, BTK, BUB1, C11orf24, C11orf98, C12orf75, C14orf132, C1GALT1, C2orf69, C5AR1, CACNA2D1, CACNB2, CADPS2, CALM1, CALM3,
CALN1, CAMK2D, CAP1, CARNMT1, CASP1, CASP3, CASP4, CASP7, CBL, CBR1, CCDC169-SOHLH2, CCDC6, CCDC86, CCL3, CCL4, CCL5, CCNA2, CCND3, CCNF, CCR6, CCR7, CCSAP, CCSER1, CCT8, CD164,
CD28, CD37, CD53, CD6, CD74, CD79A, CD81, CD84, CD9, CD93, CD99, CDC20, CDC25A, CDC42BPA, CDCA2, CDCA4, CDH8, CDK1, CDK14, CDK18, CDK5R1, CDKN2C, CDPF1, CEMIP2, CEP55,
CEP85L, CEPT1, CGAS, CHD1, CHD1L, CHEK1, CHEK2, CHI3L2, CHMP7, CHST11, CHST2, CHSY1, CIC, CKAP2, CKS2, CLDN1, CLEC17A, CLEC1B, CLIC1, CLIC6, CLPB, CLSPN, CLSTN3, CMBL, CNN2,
CNOT7, CNTLN, CNTNAP1, COA4, COA7, COASY, COL19A1, COL8A1, COQ10B, CORO1A, CORO1C, COTL1, COX6C, COX7A2, CPA4, CPNE1, CPNE5, CPNE8, CRMP1, CRTAP, CSF1, CSK, CSMD1, CSRNP3, CT45A5,
CTNND2, CTPS1, CTSH, CTSS, CX3CR1, CXCR3, CYCS, CYFIP2, CYP27A1, CYP2J2, CYP4F3, CYTH4, DAZAP2, DCAF4L2, DCP2, DDX56, DDX60L, DECR1, DENND4B, DENND5B, DGKD, DGKI, DHCR24, DHCR7, DHFR,
DHX15, DIAPH1, DLGAP5, DMD, DNAH17, DNAH9, DOCK2, DOCK5, DOCK9, DPY19L1, DRAM2, DSC3, DSCC1, DSE, DSG2, DSG3, DTL, DTX1, DTX4, DUSP22, DUSP4, DYRK2, E2F7, EDRF1, EEF1B2,
EEPD1, EFHD2, EFNA5, EFNB2, EGLN3, EGR2, EGR3, EHHADH, EI24, EIF4A1, EIF4A3, EIF4G3, EMC7, EML1, EML4, ENC1, ENTPD1, ENTPD2, EPHA2, EPRS1, EPS8, ERC1, ERICH5, ESAM, EVI2A,
EXOC6B, EXTL2, F13A1, F2R, FABP5, FADS2, FAF1, FAM110B, FAM111A, FAM174B, FAM234B, FARP1, FAT2, FAT4, FBXO22, FBXW11, FCHSD2, FCMR, FDFT1, FDX1, FEN1, FERMT3, FGD2, FGD6, FHAD1,
FHIP1A, FIGNL1, FLII, FLNA, FN1, FOXA2, FOXM1, FOXO1, FREM1, FRMD4A, FRMD8, FSCN1, FSTL3, FSTL5, FTL, FUT8, FXYD2, G3BP1, GABRA4, GABRA5, GABRG3, GABRQ, GADD45A, GAGE12J, GALE,
GALNT1, GALNT10, GAPVD1, GAS7, GATAD2A, GBA3, GBP1, GCH1, GFOD1, GGH, GIMAP2, GIMAP4, GIMAP6, GIMAP8, GINS1, GINS4, GLCCI1, GLIS3, GLRX3, GLS2, GNAI2, GNAQ, GNB1, GNPDA1, GPAT2,
GPATCH11, GPC4, GPR137B, GPR18, GPR180, GPX1, GRAMD1A, GRAMD2B, GRB10, GRIN2A, GRK6, GSTO1, GSTT1, GTPBP1, GUCY1A1, GUCY1B1, H1-3, H1-5, H2AC11, H2AC12, H2AC14, H2AZ1, H2BC11, H2BC15, H2BC17,
H2BC21, H2BC26, H2BC4, H2BC5, H2BC9, H3C7, H4C15, HACD4, HADHA, HADHB, HCK, HDAC1, HDAC9, HECW2, HENMT1, HERPUD2, HLA-A, HLA-B, HLA-DMA, HLA-DMB, HLA-DOB, HLA-DPA1, HLA-DQA1, HLA-DQB2, HLA-DRB3,
HLTF, HMGCS1, HMGN1, HMGN3, HNRNPC, HNRNPF, HPRT1, HPSE, HS3ST1, HS3ST3B1, HSD17B4, HSDL2, HSP90AA1, HSP90B1, HSPA12A, HSPA9, HSPD1, HSPG2, HTRA3, ICA1, ICOS, IDI1, IFI27, IFI30, IFI44,
IFI6, IFIH1, IGF1, IGF2BP3, IGFBP3, IL10RA, IL12RB1, IL12RB2, IL13RA2, IL18, IL18BP, IL18R1, IL1B, IL23R, IL2RB, IL2RG, IL32, IMPDH2, INCENP, INKA2, INPP5D, INTS10, INTS13, INTS8, IPO7,
IQGAP1, IQSEC1, IRF1, IRF6, IRF8, IRGQ, ISX, ITGA4, ITGA5, ITGB2, ITGB3, ITGB7, ITM2B, ITPRID2, ITSN1, IVL, JADE2, JAG1, JAK2, JAKMIP2, KAZN, KCNC4, KCNJ2, KCTD12, KDM1B,
KHDRBS3, KIAA0232, KIAA0513, KIAA1217, KIAA1671, KIF11, KIF18A, KIF23, KIF2C, KIF3B, KIF4A, KITLG, KLF10, KLHL3, KPNA6, KRT17, KRT3, KRT5, LACC1, LAMA1, LAMTOR1, LASP1, LAX1, LCE1E, LCE1F,
LCP2, LDHB, LDHD, LGALS1, LHX2, LIMA1, LIMK1, LIPH, LMNB1, LOC102724971, LPAR5, LPXN, LRP12, LRRFIP1, LSM10, LY6E, LY9, LYRM4, LYRM7, LYST, LZTS1, MACROD2, MACROH2A1, MAD2L1, MAGEA6,
MAGT1, MAN2B1, MAP2K3, MAP3K13, MAP3K20, MAP3K21, MAP3K9, MAPK10, MAPK4, MARK1, MAST3, MAST4, MB21D2, MCAM, MCM10, MCM4, MCM6, MCPH1, MCTP1, MCTP2, MED28, MEF2A, MELK, MEMO1, METAP1,
MFAP3L, MICAL1, MICAL2, MLC1, MLH1, MLXIPL, MMP16, MMP7, MMRN1, MMS19, MNDA, MNX1, MOB3A, MOSPD2, MOXD1, MPC2, MPV17, MPZL1, MRPL12, MRPL30, MRPS27, MRPS7, MSL3B, MSN, MSR1,
MTA2, MTARC2, MTCH2, MTHFD1, MTHFR, MTMR9, MTUS1, MTX3, MUC16, MUSK, MYEOV, MYH9, MYL12A, MYO10, MYO16, MYO1D, NAA15, NAALADL2, NAP1L3, NCAPD3, NCAPG, NCAPH, NCOA7, NCR2, NDC80,
NDFIP1, NDRG1, NDST4, NDUFB3, NDUFB6, NDUFS1, NDUFV1, NECTIN4, NEDD4L, NEO1, NFATC2, NFIB, NFYA, NHSL1, NID1, NIN, NIPA1, NIPAL3, NLGN4X, NOMO1, NOTCH1, NPDC1, NPR1, NPTN, NR2F2,
NRDC, NRP1, NRXN3, NSF, NT5C3A, NUDT4, NUP37, NUP62, NUP93, OAS1, OAS3, OCA2, OGDH, OLA1, OLAH, OSGIN2, OSTF1, OTUD4, OTUD7B, PABPC4, PAG1, PAICS, PANX1, PARD6G, PARM1,
PATJ, PCBP3, PCDH10, PCDHB11, PCDHGA10, PCDHGA12, PCDHGC3, PCNA, PDE10A, PDE1C, PDE4DIP, PDGFC, PDLIM1, PEG10, PELP1, PERP, PFN1, PHF20, PHF6, PHPT1, PIEZO1, PIK3C2B, PIK3R1, PIK3R3, PIP4K2B,
PIP5K1C, PISD, PITRM1, PITX2, PKM, PKN1, PLA2G4A, PLAA, PLCG2, PLEK, PLEKHB2, PLEKHF1, PLEKHG1, PLEKHG2, PLEKHO2, PLIN2, PLIN4, PLK1, PLK2, PLXNC1, PMPCB, POLA1, POLR2A, POMC, POU3F1,
PPARG, PPEF1, PPFIBP1, PPIA, PPP1R10, PPP1R16B, PPP2R1B, PPP3CB, PPP3CC, PPP4R3A, PPP6R1, PRAG1, PRDM1, PRG2, PRICKLE2, PRKCD, PRKD2, PRR18, PRRG4, PRSS16, PRXL2C, PSAT1, PSD3, PSMA3, PSMA7,
PSMB2, PSMB9, PTCH1, PTGR1, PTGS2, PTPN14, PTPN6, PTPN7, PTPRCAP, PTPRD, PTPRE, PTPRK, PTPRM, PTTG1, PWP2, PYHIN1, RAB11A, RAB29, RAB30, RAB33B, RAB4A, RAB8B, RABGGTA, RACGAP1, RADX,
RALGPS2, RAP2C, RAPH1, RASAL3, RASGRP1, RASSF2, RASSF3, RB1, RBBP8, RBMS1, RCAN1, RCBTB2, RCC2, RDH11, RESF1, RGPD1, RGS1, RGS16, RGS2, RGS20, RHOBTB2, RHOC, RHOG, RHPN2, RIGI,
RIMS1, RIMS2, RIN3, RIOX1, RIPK4, RND3, RNF121, RNF138, RNF152, RNF213, RNFT2, ROBO1, RORB, RPL13A, RPL28, RPL6, RPL7A, RPS19, RPS6, RPS6KA6, RPSA2, RRAGD, RRM1, RRM2, RRM2B,
RRP12, S100A4, S100PBP, SAAL1, SAMD5, SAMD9, SAMD9L, SCAF1, SCAMP2, SCAMP3, SCCPDH, SCIMP, SCIN, SCN3A, SCNN1B, SCPEP1, SEC14L2, SELENOH, SEMA3A, SEMA3C, SEMA3D, SEMA4D, SEMA5A, SEMA6A, SEMA7A,
SEPTIN10, SERBP1, SERPINA1, SERPINA9, SERPINB1, SERPINB2, SERPINB9, SERTAD3, SESN1, SESN3, SFXN1, SGMS2, SGO2, SGPP2, SH3BGRL3, SH3D19, SHC3, SHCBP1, SHTN1, SKA1, SKAP2, SLAMF6, SLAMF8, SLC12A6, SLC16A7,
SLC1A4, SLC25A15, SLC25A17, SLC25A25, SLC25A30, SLC2A9, SLC31A1, SLC35D4, SLC35F3, SLC37A2, SLC38A3, SLC40A1, SLC43A2, SLC7A2, SLC9A2, SLC9A7, SLF1, SLF2, SLFN5, SLIT3, SLITRK1, SMAD1, SMARCA4, SMARCA5, SMCHD1,
SMOC2, SNRPA, SNRPA1, SNX20, SNX5, SNX7, SNX8, SNX9, SOCS2, SOS1, SOX13, SOX5, SOX9, SP140, SPARC, SPART, SPATA18, SPCS1, SPCS2, SPDL1, SPECC1, SPOCK1, SPRED1, SPRY4, SRGAP2,
SRRM1, SRSF2, SSTR2, SSX1, STAMBPL1, STAP1, STAP2, STARD4, STK17A, STK17B, STK32B, STK39, STK40, STMN1, STRN, STXBP1, SUMF2, SUSD6, SWAP70, SYNE1, SYNE3, SYNGR3, SYNRG, SYTL2, TACC1,
TACC3, TACR1, TAF13, TANC1, TBC1D8B, TBC1D9, TBKBP1, TBX21, TCP1, TEAD1, TECPR2, TENM2, TENT5A, TEP1, TET2, TFDP1, TFF2, TFPI2, TGFB1, THEMIS, THEMIS2, TIAM1, TIMM8B, TIPIN, TIRAP,
TKT, TM7SF3, TMC8, TMCO1, TMEM109, TMEM179B, TMEM273, TMEM97, TMOD2, TMOD3, TMSB4X, TMTC1, TMX3, TNF, TNFAIP3, TNFRSF10B, TNFRSF11A, TNFRSF19, TNFRSF1A, TNFRSF1B, TNFRSF21, TNFRSF9, TNFSF14, TNFSF4, TNNC1,
TNNI1, TOB2, TOP2A, TOX4, TPBG, TPD52, TPMT, TPO, TPRG1, TPST2, TPX2, TRAF3IP3, TRAFD1, TRAM2, TREM1, TRERF1, TRIAP1, TRIM21, TRIM22, TRIM26, TRIM28, TRIM49B, TSC22D1, TTC13, TTR,
TTYH3, TUBA1B, TUBA1C, TUBA4A, TUBB, TUBB2B, TUBB4B, TXLNA, TXNDC5, TYMS, UBA3, UBA6, UBA7, UBAC2, UBC, UBE2K, UBE2QL1, UBE4A, UBLCP1, UEVLD, UGGT2, UNC13B, UNC13C, UQCRH, USO1,
USP37, UTP11, UTRN, VAV1, VCAN, VCL, VDAC1, VEZT, VIM, VPS16, VPS72, WDFY1, WDFY3, WDFY4, WDHD1, WDR3, WEE1, WIPF1, WNK1, WWC3, XAF1, XK, XPO7, XYLT1, YBX1,
YBX3, YES1, YTHDC2, YWHAB, YWHAG, ZBTB10, ZBTB32, ZC3H12C, ZC3HAV1, ZCCHC2, ZDHHC18, ZDHHC5, ZFHX4, ZFP28, ZFP36, ZFP36L2, ZFP69, ZIM3, ZMIZ1, ZNF106, ZNF462, ZNF516, ZNF521, ZNF544, ZNF558,
ZNF672, ZNF714, ZRANB2, ZSCAN23, ZSWIM6, ZWINT

Study: GSE135030
